# SRC

Organism: Homo sapiens
Source: Enrichr library LINCS L1000 CRISPR KO Consensus Sigs
Set type: genes differentially expressed after knockdown, knockout, mutation or overexpression of the named gene
Resource: https://maayanlab.cloud/sigcom-lincs/#/Download

Up-regulated or higher (248):
AKR1C2 DLGAP5 RFK UCP2 SELENOP HNRNPL SERPINA5 WWTR1 NES ASH2L COPS5 SDHC MSRA MSLN PPP2R5C TNFSF10 IGFBP2 COL3A1 DST ACOT7 GGH LUM GAS7 CP COXFA4L2
KCNS3 KRT6A MEOX2 MECOM SERPINF1 SARAF TSPAN12 PELI1 MAFB RELB LACTB2 CAST CHMP3 RBBP8 TMT1A COLEC12 PKP1 SPA17 PLCB3 ANOS1 TMEM100 TMEM231 CASP10 FDPS HPF1
UST SMYD2 PLP1 SPTSSA IGF2BP3 FCGR2A BEX3 CDKN1B SERPINB4 CSRP2 RND3 PCK1 CD36 HSPA6 ASPN SHROOM2 ASAP2 CCDC92 CFH NCAM1 NECTIN3 DLK1 ARG1 ARL4A AKR1C1
PYCARD VPS37B SMAD2 SCGB2A1 CCNB2 ST6GAL1 ZNF395 LY96 HDAC4 CKAP4 GAPDH ANXA4 TDP2 CBR3 ROBO1 ESRP1 TXNDC9 CDK19 MPHOSPH6 UGP2 PTCH1 SCGB1A1 SLC2A1 DCLK1 EIF5A
NUPR1 CASP2 ADGRL3 VSIG4 FZD5 LRRC1 DRC9 MNAT1 FEZ1 ITGA4 SLC1A1 PRUNE2 IQGAP2 ITGAM NME7 EMP3 PNRC1 ELOVL4 GULP1 RAD23B ZW10 BMPR1A CHRNA1 ARB2A GPM6B
CLEC3B GPR161 ST6GALNAC2 KLF4 TMSB15A CD58 JAM3 CSGALNACT1 VEGFA MAF ECH1 CNPY3 POLE2 SMAD3 MXI1 STAB1 MYL4 MATN2 RMDN1 BABAM2 KRT6B AP3S1 PLXDC1 RNASE1 TAC1
KAT6B SERINC5 NPY1R CD14 NEFH PDGFC CCN3 IER3IP1 RAB38 ATP2B4 DHDDS MUC16 OSTF1 ITM2C MARCKS SLC26A2 LAMC2 TPPP3 PHLDA2 TCIM MFAP2 SGK1 TCN1 TYMS GAP43
KRCC1 PBK HIGD1A S100A9 TCF12 DDX60 IFI6 GAS6 PTPRZ1 TMEM45A HAL ABCG2 EGLN3 MKNK1 FCGBP GOLPH3L SNCA NIPSNAP1 GPNMB SERPINB6 POU4F1 KCNK1 AHNAK2 HSPA1A PLS1
IER5 ANXA3 AGTR1 MYH10 CYP4B1 CWH43 LIMS1 TUBA1A ZIC1 SYBU CAVIN3 FXYD3 NSG1 SEMA6A PEX2 PIR AASDHPPT PLEKHF2 YES1 FAM3C ITM2B COL21A1 ACKR3 ITPRID2 NCOA2
NEDD9 COMMD8 APPBP2 GRB7 FZD10 PLPBP SERPINB3 HSD11B2 TSPAN7 CRIP1 KRT16 ANXA2 PPIC KRAS PPP2CB UBXN2B AQP3 MYL12A FOXG1 LRIG1 ANKS1A WSB2 HECA

Down-regulated or lower (246):
FBP1 CADM1 GMFG OSMR NRP1 DDX21 KRT8 ZNF43 ENC1 CHIT1 CUX1 SNX5 GPRC5A ENG NOP16 NOP56 FLNB TBX3 TNFRSF11B PRDX1 LRP8 TFPI2 OLR1 EML3 PITX1
PHACTR2 CTSH RGS13 DRAM1 PTPN13 NELFCD GAL HIP1 DKC1 GSTM3 FLNA IL7R PRSS3 AKAP8 HOXC10 MARCKSL1 TIMP3 PAX5 DHRS2 DTX4 SPOCK1 NSDHL SIM2 ANXA10 PMP22
LAMB1 PMM2 CCN1 KRT7 TFF1 IGSF6 KCNJ16 TPM4 DMTF1 SPINK2 CGRRF1 TM4SF1 SRC MTF2 USP13 NR1H3 TRIP10 TCEAL2 ERBB4 COQ8A GSPT1 RAE1 CALR CXCL5 AREG
JCHAIN JPT1 RYBP SLC7A11 EML4 PPARG KCTD5 AGR2 PFKL CCL19 AMIGO2 CRABP2 IFI44L RBPMS PDE4DIP RPS4Y1 PEG10 MYLK SPATA20 RFTN1 UPF2 VAV3 PLXNB2 ZNF91 ANPEP
ALDH3A1 KDM5D MALL LYZ DENND2D TIMM9 ARHGAP25 RHOBTB1 WWC1 HOPX ABCC3 CEBPB MMP12 CTNNAL1 CAPG ASPH RALGAPB GZMK NRGN CHERP TASOR2 IGFBP4 C3 PCSK1N CALD1
CD69 HACD3 ZNF593 FASN NOP2 TSPAN4 TGFB1 CD48 AHCYL1 COL4A2 GLS LDOC1 NOLC1 FADS2 COL4A3 PROM1 SELL CHI3L1 SMTN GABRE CTSZ GKN1 HSD11B1 CYP1B1 SMURF2
DCHS1 IL18 LTBP3 TOX3 CXCL10 RSL1D1 TFEC TNFRSF9 EREG PDE10A KRT18 RAB20 DKK1 DUOX2 DCLRE1C GNG11 NKX2-2 FSTL1 SYNE1 PPP1R3C ARID1A DDX42 TSPYL5 AKT3 PPP1R10
ASCL1 FERMT2 MMP9 GALNT6 CCNF IL6ST ATAD2 CSNK1E SLC5A6 ARL6IP1 CCR7 NAT10 COL4A6 TIMP1 ZNF430 VTCN1 RNPS1 SSR4 GOLGA8A CD52 AHCY LST1 SERPINB2 PLN JUP
ARID4B NID2 MRGBP PRKCB TNS3 PPP1R1A SPINK1 CD84 G6PD CXCL13 PPP1R16B DUSP5 POLR3K DIO2 HNRNPA0 TYRO3 ANGPT1 HS3ST1 REG1A YTHDF1 ITPR1 RRBP1 GPX1 BTAF1 MN1
ADGRF5 DUSP2 ALDH2 RPL36 TGM2 BAMBI IGFBP6 SPTAN1 CD200 F3 CXCR4 CXCL9 NT5C2 INHBA UBR5 TNFSF4 A2M HMGA1 ITM2A FXYD5 DPEP1
